Organism: Homo sapiens
Source: DSigDB
Evidence: expression signature from Connectivity Map microarrays

Up in MCF7 cells (1):
- EGR3 (early growth response 3)

Compound: ketorolac
